Organism: Homo sapiens
Source: BioGRID ORCS
Library: Brunello (human) (CRISPRn, knockout, Cas9)
Format: Pool, phenotype screen
Genes scored: 19113
Analysis: MaGeCK
Hit criterion: Score.1 (Beta Score) > 0.5 OR Score.1 (Beta Score) < -0.5
Study: Ohnstad AE (2020), PMID 33226137

Hits (200):
- ATG101: Beta Score 1.45
- PIK3C3: Beta Score 1.45
- GDI2: Beta Score 1.44
- ATG9A: Beta Score 1.33
- RB1CC1: Beta Score 1.33
- TAX1BP1: Beta Score 1.25
- PIK3R4: Beta Score 1.24
- ATG14: Beta Score 1.18
- RAB7A: Beta Score 1.13
- CAP1: Beta Score 0.984
- TBK1: Beta Score 0.981
- NRBF2 (nuclear receptor binding factor 2): Beta Score 0.96
- VPS18: Beta Score 0.939
- NBR1: Beta Score 0.937
- RAB1A: Beta Score 0.927
- EI24: Beta Score 0.87
- ACTB: Beta Score 0.852
- WDR45: Beta Score 0.824
- MCOLN1: Beta Score 0.798
- BECN1: Beta Score 0.779
- ACTL6A: Beta Score 0.771
- VPS16: Beta Score 0.764
- VMP1: Beta Score 0.75
- NPC1: Beta Score 0.721
- PTPN1: Beta Score 0.711
- ATG2A: Beta Score 0.709
- WIPI2: Beta Score 0.694
- ZNHIT1: Beta Score 0.689
- BAP1: Beta Score 0.665
- ALS2: Beta Score 0.664
- ACP1 (acid phosphatase 1): Beta Score 0.63
- VPS33A: Beta Score 0.625
- NUDT21: Beta Score 0.599
- YEATS4: Beta Score 0.591
- ATP6V1B2: Beta Score 0.581
- WDR1: Beta Score 0.572
- CUL3: Beta Score 0.569
- VPS4A: Beta Score 0.567
- ATG13: Beta Score 0.563
- TRAPPC11: Beta Score 0.536
- ATXN7L3: Beta Score 0.535
- KANSL3: Beta Score 0.532
- KAT8: Beta Score 0.531
- MYLIP: Beta Score 0.525
- TRAPPC2L: Beta Score 0.523
- AP4B1: Beta Score 0.52
- VPS39: Beta Score 0.513
- PITPNB: Beta Score 0.511
- AZI2: Beta Score 0.509
- RMC1: Beta Score 0.509
- AP4E1: Beta Score 0.502
- ADSL: Beta Score -0.502
- ERCC2: Beta Score -0.503
- TAF2: Beta Score -0.505
- GPN1: Beta Score -0.505
- ALDOA: Beta Score -0.505
- MOB4: Beta Score -0.506
- QRICH1: Beta Score -0.506
- DARS1: Beta Score -0.507
- PSMA7: Beta Score -0.508
- PPP1R8: Beta Score -0.511
- MED8: Beta Score -0.514
- TAF6: Beta Score -0.514
- WDR43: Beta Score -0.514
- NOP16: Beta Score -0.515
- GNL3: Beta Score -0.519
- RAN: Beta Score -0.523
- ERCC3 (ERCC excision repair 3, TFIIH core complex helicase subunit): Beta Score -0.523
- RPL9: Beta Score -0.524
- POP7: Beta Score -0.527
- EIF1AD: Beta Score -0.528
- NOL9: Beta Score -0.529
- RNMT: Beta Score -0.532
- CENATAC: Beta Score -0.532
- DHX37: Beta Score -0.532
- NFS1: Beta Score -0.532
- P2RX6: Beta Score -0.534
- RPL7A: Beta Score -0.535
- NHP2: Beta Score -0.537
- RPS21: Beta Score -0.538
- XRN2: Beta Score -0.538
- PELP1: Beta Score -0.538
- QARS1: Beta Score -0.538
- EXOSC2 (exosome component 2): Beta Score -0.54
- AATF: Beta Score -0.541
- CEBPZ: Beta Score -0.541
- RPL23A: Beta Score -0.543
- NAA15: Beta Score -0.548
- TAF7: Beta Score -0.549
- RFK (riboflavin kinase): Beta Score -0.552
- MED28: Beta Score -0.556
- COPB2: Beta Score -0.558
- NCBP2: Beta Score -0.559
- NCBP1: Beta Score -0.56
- MED6: Beta Score -0.561
- LSG1: Beta Score -0.566
- NLE1: Beta Score -0.567
- MED17: Beta Score -0.571
- SRSF7: Beta Score -0.571
- ZFP91: Beta Score -0.571
- PSMD4: Beta Score -0.573
- MED18: Beta Score -0.574
- STAT5B (signal transducer and activator of transcription 5B): Beta Score -0.575
- UBTF: Beta Score -0.576
- UTP20 (UTP20 small subunit processome component): Beta Score -0.576
- RPL8: Beta Score -0.577
- GAPDH: Beta Score -0.578
- RRP12: Beta Score -0.58
- RPS14: Beta Score -0.581
- POLR1C: Beta Score -0.581
- RPS15: Beta Score -0.582
- RPP14: Beta Score -0.587
- MAK16: Beta Score -0.588
- SDAD1: Beta Score -0.588
- RPS23: Beta Score -0.591
- DDX55 (DEAD-box helicase 55): Beta Score -0.596
- RPL13: Beta Score -0.597
- DHX36: Beta Score -0.599
- EIF6: Beta Score -0.602
- RPTOR (regulatory associated protein of MTOR complex 1): Beta Score -0.603
- WDR82: Beta Score -0.604
- DCAF13: Beta Score -0.606
- WASHC1: Beta Score -0.609
- SAP18: Beta Score -0.613
- DDX49: Beta Score -0.617
- PFAS: Beta Score -0.618
- GTF2B (general transcription factor IIB): Beta Score -0.62
- WDR3: Beta Score -0.621
- TAF1C: Beta Score -0.621
- MED7: Beta Score -0.625
- XPO1: Beta Score -0.63
- RPS15A (ribosomal protein S15a): Beta Score -0.63
- RPS4X: Beta Score -0.631
- NIP7: Beta Score -0.633
- RPS11: Beta Score -0.633
- NOP56: Beta Score -0.634
- MED4: Beta Score -0.642
- BUD23: Beta Score -0.645
- MED12: Beta Score -0.647
- SEPHS1: Beta Score -0.648
- WDR36: Beta Score -0.649
- PAK1IP1 (PAK1 interacting protein 1): Beta Score -0.652
- CSTF1: Beta Score -0.658
- DHX33: Beta Score -0.659
- SRSF3: Beta Score -0.659
- MTHFD1: Beta Score -0.659
- RPP30: Beta Score -0.667
- DDX21: Beta Score -0.668
- POP1: Beta Score -0.675
- HNRNPU: Beta Score -0.68
- WDR18: Beta Score -0.685
- RPS24: Beta Score -0.686
- TRMT112: Beta Score -0.691
- HARS1: Beta Score -0.692
- XRCC5: Beta Score -0.695
- POLR3A: Beta Score -0.702
- POLR2L: Beta Score -0.703
- CTDP1: Beta Score -0.704
- RCL1 (RNA terminal phosphate cyclase like 1): Beta Score -0.706
- NOC4L: Beta Score -0.706
- RPS17: Beta Score -0.709
- DDX10: Beta Score -0.711
- FPGS: Beta Score -0.713
- TAF1B: Beta Score -0.714
- POLR1A: Beta Score -0.716
- MED14: Beta Score -0.718
- UTP15: Beta Score -0.718
- LARS1: Beta Score -0.72
- POLR1B: Beta Score -0.725
- FAU: Beta Score -0.726
- RPL31: Beta Score -0.731
- IARS1: Beta Score -0.732
- SPOUT1: Beta Score -0.734
- RPF2 (ribosome production factor 2 homolog): Beta Score -0.747
- IMP4: Beta Score -0.749
- DHFR: Beta Score -0.755
- FBL: Beta Score -0.768
- LDB1: Beta Score -0.771
- RPL26: Beta Score -0.782
- RPS27: Beta Score -0.787
- RPS9: Beta Score -0.789
- DKC1: Beta Score -0.8
- GRB2: Beta Score -0.802
- PWP2: Beta Score -0.803
- RPL11 (ribosomal protein L11): Beta Score -0.805
- RPL19: Beta Score -0.816
- RPS8: Beta Score -0.821
- FCF1: Beta Score -0.83
- NOP10: Beta Score -0.832
- NOL10: Beta Score -0.838
- RPS3A: Beta Score -0.839
- GART: Beta Score -0.863
- FECH: Beta Score -0.865
- NOP58: Beta Score -0.912
- ETF1: Beta Score -0.985
- CLP1: Beta Score -1.08
- UROS: Beta Score -1.31
- DDX47: Beta Score -1.38
- BCR: Beta Score -1.44
- UROD (uroporphyrinogen decarboxylase): Beta Score -1.55

Screen: Regulators of autophagy in an ATG3 KO background in K-562, Mutation: ATG3 (ETG64422) KO
Authors performed screen in an ATG3 KO background in which LC3 lipidation is inhibited.|Using a  tf-NBR1 reporter in which fluorescent ratios can be used to indicate functional autophagy the authors screened for genes whose KO resulted in enhanced defective autophagy of  tf-NBR1 (positive beta score)  in an ATG3KO background and screened for genes whose KO resulted in suppressed defective autophagy of  tf-NBR1 (negative beta score) in an ATG3KO background
Cells: K-562 (Chronic Myeloid Leukemia Cell Line)
Setup: Timecourse, 12 Days, Mutation: ATG3 (ETG64422) KO
Phenotype: protein/peptide accumulation
